# CRCGN015_MCF10A.TP53.M_24H:C13

Organism: Homo sapiens
Source: Harmonizome dataset Carcinogenome Chemical Perturbation Carcinogenicity Signatures
Set type: small molecule perturbation
Association: gene-small molecule perturbation associations by differential expression of gene following small molecule perturbation
Measurement: gene expression by L1000 assay

oxyquinoline 101.47 um perturbation at 24 h in MCF10A.TP53.M (Carcinogenome)

Increased expression (103):
- STAP2 (signal transducing adaptor family member 2)
- E2F2 (E2F transcription factor 2)
- ST6GALNAC2 (ST6 N-acetylgalactosaminide alpha-2,6-sialyltransferase 2)
- AMDHD2 (amidohydrolase domain containing 2)
- SLC25A14 (solute carrier family 25 member 14)
- ACAA1 (acetyl-CoA acyltransferase 1)
- ADGRB1 (adhesion G protein-coupled receptor B1)
- ID2 (inhibitor of DNA binding 2)
- LHX5 (LIM homeobox 5)
- PRMT7 (protein arginine methyltransferase 7)
- APOBEC3F (apolipoprotein B mRNA editing enzyme catalytic subunit 3F)
- PRM2 (protamine 2)
- MTA2 (metastasis associated 1 family member 2)
- CYP2W1 (cytochrome P450 family 2 subfamily W member 1)
- PRDM8 (PR/SET domain 8)
- SLC26A1 (solute carrier family 26 member 1)
- ATP8B2 (ATPase phospholipid transporting 8B2)
- KCNQ4 (potassium voltage-gated channel subfamily Q member 4)
- SSTR5 (somatostatin receptor 5)
- TRPV4 (transient receptor potential cation channel subfamily V member 4)
- MGMT (O-6-methylguanine-DNA methyltransferase)
- NKX2-8 (NK2 homeobox 8)
- PDCD1 (programmed cell death 1)
- CBARP (CACN subunit beta associated regulatory protein)
- KCNF1 (potassium voltage-gated channel modifier subfamily F member 1)
- KCNG2 (potassium voltage-gated channel modifier subfamily G member 2)
- NTN3 (netrin 3)
- TLE6 (TLE family member 6, subcortical maternal complex member)
- IGHMBP2 (immunoglobulin mu DNA binding protein 2)
- SCT (secretin)
- ZBTB7B (zinc finger and BTB domain containing 7B)
- NPAS1 (neuronal PAS domain protein 1)
- CORO1A (coronin 1A)
- KRT3 (keratin 3)
- DDX51 (DEAD-box helicase 51)
- ATP5PB (ATP synthase peripheral stalk-membrane subunit b)
- PXDNL (peroxidasin like)
- CACNA1B (calcium voltage-gated channel subunit alpha1 B)
- ABCG4 (ATP binding cassette subfamily G member 4)
- HCN2 (hyperpolarization activated cyclic nucleotide gated potassium and sodium channel 2)
- WASF1 (WASP family member 1)
- SPEF1 (sperm flagellar and cilia associated 1)
- CGRRF1 (cell growth regulator with ring finger domain 1)
- CHAF1B (chromatin assembly factor 1 subunit B)
- HOXD10 (homeobox D10)
- TNFRSF14 (TNF receptor superfamily member 14)
- THAP3 (THAP domain containing 3)
- TULP1 (TUB like protein 1)
- OXT (oxytocin/neurophysin I prepropeptide)
- CCDC70 (coiled-coil domain containing 70)
- MORN1 (MORN repeat containing 1)
- DNMT3L (DNA methyltransferase 3 like)
- PCYT2 (phosphate cytidylyltransferase 2, ethanolamine)
- APOA4 (apolipoprotein A4)
- TJP3 (tight junction protein 3)
- GRIN2D (glutamate ionotropic receptor NMDA type subunit 2D)
- PSPN (persephin)
- DHX58 (DExH-box helicase 58)
- CPLANE2 (ciliogenesis and planar polarity effector complex subunit 2)
- SHH (sonic hedgehog signaling molecule)
- HCRT (hypocretin neuropeptide precursor)
- SLC16A5 (solute carrier family 16 member 5)
- SORBS1 (sorbin and SH3 domain containing 1)
- MYH13 (myosin heavy chain 13)
- TUT1 (terminal uridylyl transferase 1, U6 snRNA-specific)
- LCN1 (lipocalin 1)
- GRM2 (glutamate metabotropic receptor 2)
- MLANA (melan-A)
- ABHD8 (abhydrolase domain containing 8)
- MAPK4 (mitogen-activated protein kinase 4)
- DUX4 (double homeobox 4)
- NEIL1 (nei like DNA glycosylase 1)
- TRIM11 (tripartite motif containing 11)
- STK11 (serine/threonine kinase 11)
- MTCH2 (mitochondrial carrier 2)
- AP4M1 (adaptor related protein complex 4 subunit mu 1)
- PIERCE1 (piercer of microtubule wall 1)
- PCDHA10 (protocadherin alpha 10)
- H1-1 (H1.1 linker histone, cluster member)
- GPR37L1 (G protein-coupled receptor 37 like 1)
- TPST1 (tyrosylprotein sulfotransferase 1)
- FUT5 (fucosyltransferase 5)
- TYR (tyrosinase)
- POMC (proopiomelanocortin)
- MLLT1 (MLLT1 super elongation complex subunit)
- CD79B (CD79b molecule)
- CAPN3 (calpain 3)
- ZBED1 (zinc finger BED-type containing 1)
- RAMP1 (receptor activity modifying protein 1)
- SIGLEC15 (sialic acid binding Ig like lectin 15)
- PGLYRP1 (peptidoglycan recognition protein 1)
- SLC6A11 (solute carrier family 6 member 11)
- NMUR1 (neuromedin U receptor 1)
- CSTPP1 (centriolar satellite-associated tubulin polyglutamylase complex regulator 1)
- GPR25 (G protein-coupled receptor 25)
- CDC42EP4 (CDC42 effector protein 4)
- RALA (RAS like proto-oncogene A)
- GJA3 (gap junction protein alpha 3)
- RAB40C (RAB40C, member RAS oncogene family)
- PELI2 (pellino E3 ubiquitin protein ligase family member 2)
- LMO1 (LIM domain only 1)
- CSNK1G1 (casein kinase 1 gamma 1)
- CATSPERH (catsper channel auxiliary subunit eta)

Decreased expression (27):
TARBP1, TUBB6, TMEM109, TM9SF3, GOLT1B, ANXA2, RECQL, BASP1, KRT14, TMED9, STAT1, M6PR, METTL1, CREB3L2, NEMP1, NGRN, NT5DC2, CCR5, RPA3, EEF1AKMT3, LGALS1, POLG2, THADA, TIMP1, GATAD1,
CYP27B1, GZMB
